Organism: Mus musculus
Source: Enrichr library RummaGEO DrugPerturbations 2025
Set type: genes differentially expressed after treatment with a drug or compound
Resource: https://rummageo.com/

Down-regulated or lower (6):
- Ankmy2 (ankyrin repeat and MYND domain containing 2)
- Bivm (basic, immunoglobulin-like variable motif containing)
- Ceacam19 (CEA cell adhesion molecule 19)
- Dapl1 (death associated protein-like 1)
- Drd4 (dopamine receptor D4)
- Lars2 (leucyl-tRNA synthetase, mitochondrial)

Set: GSE69244 2 V 0 J147 MOUSE
Study: GSE69244
